Organism: Homo sapiens
Source: Enrichr library Drug Perturbations from GEO
Set type: genes differentially expressed after treatment with a drug or compound
Resource: http://www.ncbi.nlm.nih.gov/geo/

Up-regulated or higher (246):
ABHD3, ABI1, ACOT9, ACSL3, ACTR3, ACVR1, ADM, AHSA1, ALDH2, ANKMY2, ANLN, ANXA2P2, ARRDC3, ATF4, ATP5F1A, ATP5F1B, ATP5MF, ATP5PF, ATP6V0E1, ATP6V1A, ATP6V1C1, BAG3, BCAP31, BLOC1S2, BLVRB,
BRIP1, BST2, C5orf34, CACYBP, CALD1, CAMLG, CAP1, CCN2, CCNG2, CCT3, CETN3, CHCHD2, CHMP2B, CHMP5, CIAO2A, CKS2, CLCN3, CLDN12, CLN5, COX6C, COX7A2, COX7C, COXFA4, CPOX, CRYZ,
CTSL, CWC15, DAD1, DCXR, DNAJB4, EAPP, EEF1A1P9, EIF1B, EMC2, EPS8, FAM217B, FBXO30, FEZ2, FTH1, FTH1P5, FTL, GABARAPL2, GABPB1, GAPDH, GCLM, GLA, GLIPR1, GNPDA1, GPX8, GSKIP,
GSR, GSTO1, GTF2B, HERPUD1, HMGB2, HMGN2, HMGN4, HMOX1, HNRNPA1P10, HOXA9, HOXC6, HSD17B11, HSD17B7, HSP90AA1, HSPA1B, HSPA4, HSPA4L, HSPA5, HSPB1, HSPE1, HTATIP2, ID3, IER2, IFI16, ITM2B,
LAP3, LAPTM4A, LASP1, LCP1, LOC100507455, MALAT1, MAP1LC3B, MAT2B, MGST1, MICB, MIF, MIR21, MIR22HG, MMADHC, MOAP1, MRPL18, MRPL33, MSMO1, MT-CO1, MT-CO3, MT-ND4, MTMR4, MYL12A, MYL6, NABP1,
NDFIP1, NDRG1, NDUFA1, NDUFB5, NDUFB9, NEAT1, NEDD8, NOP10, NORAD, NPC2, NQO1, NQO2, NRAS, OAZ1, OGA, OMA1, P4HA2, PARK7, PET100, PHYH, PIGP, PLS3, PNPLA8, POMP, PPME1,
PPP2CB, PRDX1, PRDX6, PREPL, PSAP, PSMB3, PSMB7, PSMC5, PSMD4, RACK1, RB1CC1, RNASEK, RPL11, RPL12, RPL13AP6, RPL14, RPL18AP3, RPL24, RPL26, RPL27, RPL28, RPL29, RPL31, RPL35, RPL36A,
RPL36AL, RPL41, RPL7A, RPL9, RPS13, RPS14P3, RPS18, RPS2, RPS21, RPS25, RPS29, RPS3, RPS7, RPS8, RPS9, RRAGC, RSL24D1, SARAF, SDCBP, SEC11A, SELENOK, SEM1, SERINC1, SFN, SFTA1P,
SLC16A14, SLC25A5, SLC38A2, SLC3A2, SLC7A11, SNRPD2, SNRPF, SNX3, SRP14, SRXN1, ST13, STARD3NL, STIP1, STRA13, TAGLN, TALDO1, TATDN1, TCEAL9, TFRC, TIMMDC1, TMEM126A, TMEM14A, TMEM165, TMEM258, TMSB10,
TOMM7, TP53I3, TPM1, TRIM16, TRMT112, TSC1, TTC4, TXNRD1, TYW3, UBA52, UBB, UBL5, UFD1, UQCR10, UQCRB, UQCRH, URM1, VDAC3, VKORC1, XPO1, ZFAND2A

Down-regulated or lower (354):
ABCE1, ABL1, ACTN4, ADORA2B, AFG3L2, ALDH9A1, AMD1, ANKRD27, ANP32B, AP1S1, ARPC1B, ARPC5L, ASAP1, ATIC, AXL, BAZ1A, BCL2A1, BEX3, BIRC2, BUB3, C2CD2, CALM2, CAPRIN2, CARM1, CBX1,
CCDC86, CCNA2, CCNB1, CCND1, CCND2, CCT2, CD81, CDC123, CDC37, CDC42SE1, CDCA7, CDK17, CDV3, CEBPZ, CHCHD10, CMC2, CNBP, COLGALT1, COPRS, CORO1C, CSK, CSNK2B, CTBP1, CTDNEP1, CTNNAL1,
CTPS1, DBNDD2, DCTPP1, DDB1, DDX1, DDX10, DDX18, DDX21, DDX24, DDX39B, DDX3X, DDX46, DDX47, DDX5, DHX33, DKC1, DNMT1, DNTTIP2, DUSP5, DYNLL1, EBNA1BP2, EEF1E1, EFR3A, EIF3A, EIF3J,
EIF4A3, EIF4H, EIF6, ENC1, ENOPH1, EPHA2, ETF1, ETS1, FABP5, FAM171A1, FAM216A, FBXL16, FJX1, FOLR1, FXYD5, G0S2, GADD45A, GAR1, GEMIN5, GGCT, GMNN, GNB2, GNL3, GNPNAT1, GOLPH3,
GORASP2, GOT2, GPAA1, GRB2, GRINA, GRPEL1, GTPBP4, H2AX, H3-3B, HDAC2, HDGF, HES4, HIF1A, HMGA1, HNRNPA0, HNRNPAB, HNRNPDL, HNRNPUL1, HPCAL1, IER3, IFITM2, IFNGR2, ILF2, IPO7, IRAK1,
JAG2, JTB, KDELR2, KIF5B, KLF10, KPNA2, KPNA4, KPNB1, KRR1, KRT18, LAMB3, LBR, LINC00621, LMNB1, LMNB2, LOC100505584, LOC100507328, LPCAT1, LRRC47, LSM12, LYAR, MAK16, MAP2K1, MAP2K3, MARCKSL1,
MAT2A, MIR1244-3, MLF2, MRFAP1, MRPL16, MRPL3, MRPL32, MRPL36, MRPS17, MRPS2, MT-ND2, MT1F, MT1G, MT1H, MT1HL1, MT1M, MT1X, MT2A, MTDH, MTHFD1, MTHFD2, MTPAP, MYD88, NAA15, NAA50,
NAT10, NCAPD3, NDUFAF4, NETO2, NFKB1, NIFK, NIP7, NME1, NOB1, NOC3L, NOL11, NOLC1, NOM1, NOP56, NOP58, NUDT19, NUSAP1, ODC1, PA2G4, PABPC3, PABPC4, PALM2AKAP2, PBDC1, PCBP1, PDRG1,
PEX5, PFN1, PHC2, PHLDA2, PITPNB, PKD1P1, PKMYT1, PLAU, PLAUR, PLCXD1, PLD6, PNMA1, PNP, PNPT1, POLE3, POM121C, POP7, PPIF, PPP1CC, PPP1R18, PRC1, PROCR, PRPF4, PSME3, PSMG1,
PTBP1, PTDSS1, PTMA, PTMAP5, PTPRO, PUF60, PUM1, PUS7, PWP1, R3HDM4, RAD23B, RAN, RARS1, RBBP8, RBM12, RBM28, RBMX, REXO4, RHOA, RHOF, RNPS1, RPF2, RPIA, RPL34, RPL38,
RPL39, RPL7L1, RPS11, RRM2, RRP1B, RRP9, RRS1, S100A16, SCO1, SEH1L, SELENOT, SERBP1, SERPINH1, SET, SETP4, SF3B4, SH2B3, SINHCAF, SLC16A1, SLC16A3, SLC1A5, SLC25A3, SLC25A32, SLC35F2, SLC52A2,
SLC7A5, SMIM15, SMTN, SMURF2, SNHG1, SNHG15, SNHG16, SNHG17, SNRPA, SPHK1, SRM, SRPK1, SRPRB, SRSF2, SRSF6, SRSF7, SSR3, ST6GALNAC4, STARD7, STAU1, STUB1, SYNCRIP, SYNGR2, TACC3, TBCA,
TEX2, THAP12, TIMCC, TMA7, TMEM138, TMEM158, TMEM181, TMEM41B, TMEM69, TMX2, TNFRSF12A, TOMM20, TOMM34, TOMM5, TOMM70, TOP1, TPX2, TRA2B, TRIM28, TRMT6, TUBA1C, TUBB, TUBB3, TUBB4B, TUBG1,
TXNDC5, TYMS, UAP1, UBE2C, UBE2M, UBE2N, UBE2Q2, UBE2S, UBE2T, UCHL3, UCK2, UHRF1, UPP1, UTP4, VAT1, VDAC2, WDR3, WDR5, WDR82, YWHAB, YWHAE, YWHAG, ZC3H15, ZEB1, ZMYND19,
ZNF286B, ZNF593, ZNF706, ZWINT

Set: 4-Hydroxynonenal 5283344 human GSE2397 sample 3080
Study: GSE2397
